Gene list: MGS274 Murine prim myotube 36h diff v 0h diff GSE10424
Species: Mus musculus
Database: Enrichr library SysMyo Muscle Gene Sets
Study: GSE10424
Set type: genes differentially expressed in disease samples or models against controls
Resource: http://sys-myo.rhcloud.com/

Down-regulated or lower (300):
Anxa2, Flnb, Sdc1, Top2a, Elk3, Arl4c, Ncaph, H3f3b, Phldb2, Trim28, Tmod3, Prdx4, Chek1, Lsm3, Hells, ADSS, Pla2g4a, Calm2, Wdr6, Npc2, Gmnn, Srsf2, Smc2, Piga, Serpine1,
Ptgs1, Met, Topbp1, Shmt1, Cdca7l, Nek2, Pimreg, Esd, Trim59, Areg, Sox4, Tyms, Rrm2, Dusp9, Fignl1, Abracl, Chaf1b, Mcm2, Vegfa, Sh3bgrl, Rad50, Efnb2, Slbp, Nde1, Pabpc1,
Dok1, Ube2t, Thbd, Cenpk, Lamb1, Prc1, Kif11, Brca1, F2r, Tmpo, Litaf, Wipf1, Cdc6, Tap1, Mcm4, Kctd12, Myc, Myo1b, Prrx2, Cdc20, Cd44, Aurka, Tubb5, Plscr1, Prim1,
Reln, Tes, H2ax, Pnn, Ckap2, Rbl1, Kif23, Col18a1, Gdpd5, Arf4, Zmynd8, AU020206, Nup85, Col3a1, Man2a1, Id1, Iqgap1, Acy1, Gja1, Clic1, Kpnb1, Lxn, Frmd6, Tnc, U2surp,
Asap1, Cdt1, Rab34, Sec61a1, Snai2, Rfc5, Ccnb2, Klf10, Sec61b, Matr3, Marcks, Ezh2, Cxcr4, Cdca4, Rgs19, Serpinf1, Crtap, Cdc25c, Spp1, Txnrd1, Dnajc9, Plp2, Srsf7, Chst2, Ptbp3,
Epha2, Evi2a, Ctbp2, Cpt1a, Ak2, Cstf2, Axl, Dlx2, Ugdh, Gclm, Xpo1, Has2, St3gal1, Lmnb1, Cers2, Rad51, Ptger4, Gar1, Cenpa, Epb41l2, Tpm1, Fkbp10, Gtse1, Myh9, Capg,
Nasp, Smo, Gnb4, Cxcl12, Emp3, Acot7, Itgb4, Sct, Kif22, Ect2, Tpbg, Dnmt1, Prps2, Fmr1, Ackr3, Slc66a3, Actb, Rbm14, Usp1, Srm, Wee1, Id3, Kif20a, Vcam1, Sfpq,
Nhp2, Haus3, Serp1, Fstl1, Mad2l1, H2af-ps2, Kif4, Cdk4, Rcl1, Gzmd, Cttn, Ubqln2, Arglu1, Orc6, Nrp1, Dlx1, Foxc2, Uhrf1, Nusap1, S100a10, Srsf9, Rpa3, Cdca8, Rnf149, Basp1,
Emp1, Grk6, Csrp1, Gng10, Rrbp1, Ccnf, Haus6, Tcf19, Pmf1, Cmtm3, Gm7846, Plk4, Vopp1, Ccnd1, Bub1, Nucleolin, Elovl5, Fam91a1, Fen1, Bnip3l, Aspm, Ugcg, Pdpn, Smc4, Ext1,
Gm7809, Mcm5, Rpa1, Rasa1, Ngf, Cip2a, Hmga2, Tagln2, Dck, Col4a1, Rcc1, Mdfic, Ssrp1, Rfc3, Mcpt8, Tacc3, Selenoh, Racgap1, Tsc22d1, Rfc4, Lsm2, Anln, Smad7, Prim2, S100a6,
Thyn1, Acsl5, Cks1b, Spdl1, Serpine2, Srxn1, Arpc5, Grem2, Pola1, Aprt, Selp, Fosl1, Errfi1, Ahcyl1, Glipr2, Ccnd2, Mki67, Birc5, Tk1, Tipin, Rasa3, Hnrnpm, Ifitm3, Ccnb1, Naa38,
Arl6ip1, Arpc1b, Cdk1, Ddx39b, Trip13, Ccna2, Ywhaq, Kif2c, Vcan, Sfxn1, Eps8, Lasp1, Coro1c, Fam171a1, Fhl2, Tgif1, Alcam, Ppan, Id2, Ttk, Timp1, Tspan4, Mcm3, Trp53, Csf1
